Set: LJP008 HEPG2 24H-dasatinib-1.11
Species: Homo sapiens
Database: Enrichr library LINCS L1000 Chem Pert
Set type: genes differentially expressed after treatment with a drug or compound
Resource: https://clue.io/

Up-regulated or higher (56):
- ABCG2 (ATP binding cassette subfamily G member 2 (JR blood group))
- ADH1B (alcohol dehydrogenase 1B (class I), beta polypeptide)
- AKAP12 (A-kinase anchoring protein 12)
- AKR1B1 (aldo-keto reductase family 1 member B)
- APOD (apolipoprotein D)
- CASP10 (caspase 10)
- CD24 (CD24 molecule)
- CD52 (CD52 molecule)
- CEACAM1 (CEA cell adhesion molecule 1)
- CELF2 (CUGBP Elav-like family member 2)
- CES1 (carboxylesterase 1)
- CFD (complement factor D)
- CHRDL1 (chordin like 1)
- CNN1 (calponin 1)
- CSGALNACT1 (chondroitin sulfate N-acetylgalactosaminyltransferase 1)
- CYBA (cytochrome b-245 alpha chain)
- CYP1B1 (cytochrome P450 family 1 subfamily B member 1)
- DPP4 (dipeptidyl peptidase 4)
- DST (dystonin)
- DUSP6 (dual specificity phosphatase 6)
- EMP1 (epithelial membrane protein 1)
- GABRP (gamma-aminobutyric acid type A receptor subunit pi)
- GALC (galactosylceramidase)
- GCNT3 (glucosaminyl (N-acetyl) transferase 3, mucin type)
- GEM (GTP binding protein overexpressed in skeletal muscle)
- GPRC5A (G protein-coupled receptor class C group 5 member A)
- GPX2 (glutathione peroxidase 2)
- HMGA1 (high mobility group AT-hook 1)
- IGHM (immunoglobulin heavy constant mu)
- IGLL1 (immunoglobulin lambda like polypeptide 1)
- ISOC1 (isochorismatase domain containing 1)
- MAFF (MAF bZIP transcription factor F)
- MSN (moesin)
- MYH11 (myosin heavy chain 11)
- NEBL (nebulette)
- NID2 (nidogen 2)
- NR4A2 (nuclear receptor subfamily 4 group A member 2)
- NR4A3 (nuclear receptor subfamily 4 group A member 3)
- OLFM4 (olfactomedin 4)
- PIK3C2B (phosphatidylinositol-4-phosphate 3-kinase catalytic subunit type 2 beta)
- PLAC8 (placenta associated 8)
- RGS1 (regulator of G protein signaling 1)
- RGS2 (regulator of G protein signaling 2)
- RGS5 (regulator of G protein signaling 5)
- RHOV (ras homolog family member V)
- SFRP1 (secreted frizzled related protein 1)
- SLC16A6 (solute carrier family 16 member 6)
- SLC2A3 (solute carrier family 2 member 3)
- SRPX (sushi repeat containing protein X-linked)
- STC1 (stanniocalcin 1)
- SYNM (synemin)
- TCL1A (TCL1 family AKT coactivator A)
- TM4SF1 (transmembrane 4 L six family member 1)
- TMEM158 (transmembrane protein 158)
- TMPRSS2 (transmembrane serine protease 2)
- VWF (von Willebrand factor)

Down-regulated or lower (38):
- CADM1 (cell adhesion molecule 1)
- GATM (glycine amidinotransferase)
- HMOX1 (heme oxygenase 1)
- CDC25A (cell division cycle 25A)
- TMEM45A (transmembrane protein 45A)
- ELP1 (elongator acetyltransferase complex subunit 1)
- CSTA (cystatin A)
- CLDN10 (claudin 10)
- DLK1 (delta like non-canonical Notch ligand 1)
- PRDX2 (peroxiredoxin 2)
- MEG3 (maternally expressed 3)
- TNFSF10 (TNF superfamily member 10)
- TUSC3 (tumor suppressor candidate 3)
- CD34 (CD34 molecule)
- HOPX (HOP homeobox)
- EXOSC4 (exosome component 4)
- DKK1 (dickkopf Wnt signaling pathway inhibitor 1)
- H1-0 (H1.0 linker histone)
- DNAJC12 (DnaJ heat shock protein family (Hsp40) member C12)
- SFTPB (surfactant protein B)
- PTPN3 (protein tyrosine phosphatase non-receptor type 3)
- PXMP2 (peroxisomal membrane protein 2)
- DMTF1 (cyclin D binding myb like transcription factor 1)
- SPRR2B (small proline rich protein 2B)
- GSTA1 (glutathione S-transferase alpha 1)
- CXCL10 (C-X-C motif chemokine ligand 10)
- LOC100505650
- HAL (histidine ammonia-lyase)
- KRT10 (keratin 10)
- CA12 (carbonic anhydrase 12)
- SCGB2A1 (secretoglobin family 2A member 1)
- NPTX2 (neuronal pentraxin 2)
- BST2 (bone marrow stromal cell antigen 2)
- RAD23B (RAD23 nucleotide excision repair protein B)
- S100A2 (S100 calcium binding protein A2)
- PDGFC (platelet derived growth factor C)
- CXCL9 (C-X-C motif chemokine ligand 9)
- TNNT1 (troponin T1, slow skeletal type)
